GLI2 (DataSet_01_143)
Homo sapiens, KnockTF

Method: differential expression after knockdown or knockout of a transcription factor or cofactor; direction is not given

Most changed genes, in the source's order (500):
OLAH, LIPH, ALOX5AP, PSG5, F2RL2, MMP3, VIP, PSG4, TM4SF18, TFPI, PTP4A3, PSG6, IGFBP5, SLITRK6, DOCK4, RHOBTB1, SUGT1P1, GPC4, ZNF578, GASK1B, KRT17, MAP2, B4GALT6, SLCO2A1, CYRIA,
LY96, TET1, PSG7, RGS16, MEF2C, CRYAB, THBS1, SESN3, TRIB2, UGT2B17, SNORD47, CYB5R3, PRKG1, RCAN2, PLXDC2, RNF157, CYP1A1, DYSF, PHLDA1, SDC2, KRT75, TNFAIP3, ETV1, CD180, TRPV2,
UACA, SLC4A4, CREB3L2, SLC7A2, TMEM40, BPHL, LYZL1, ID1, CKAP4, XIRP2, SP140, SLAMF7, DNAJC15, CXCL14, KCNMB4, SNORD60, PCOLCE2, ESRP1, IL7R, ZHX2, CLNS1A, PLEKHG1, HAS2, TNNT2, CD22,
B3GNT5, CKMT1A, KRT8, NEDD9, TBX3, PPP1R2, ORM1, PNPLA3, IGFBP7, PLAC8, SPP1, MGST1, SNORD64, PMEPA1, EVI2B, SNORD25, SNAPC1, PTX3, SELENOH, MIR17HG, ITGB4, ZC3H6, CDK2AP1, LAMP3, TSPAN13,
CRIP2, MRS2, CDKN3, SYNE2, SCARA3, ARRDC3, LOXL4, H1-1, PRKCA, SLC16A7, MYH16, GLIPR1, LRRN1, C3, DCLK1, ARHGEF6, ALKBH3, REEP1, SGK1, PRDM1, IGF2BP3, IGFBP4, PNLIPRP3, HERPUD1, ZNF483,
MIR145, TMC7, MFAP5, OPN1SW, SNORD1C, F13A1, LGALS3, CDK14, TRIM16L, CDA, GUCY1A2, SNORD102, POGLUT1, TUBA1A, ADORA2B, FJX1, AOX1, STK32A, MMP24, CD68, SLC35C1, TLR3, OLFM1, LY6K, PDCD4,
ALOXE3, CD274, ADGRL4, MIR148B, AOC2, NRSN2, ATPSCKMT, POLR3G, SCG5, SHOC1, MCOLN2, TMEM17, LOC284788, SNORD54, ACADL, ARHGEF3, CASP4, CD163L1, AOAH, GPAT3, OR2A9P, RPS3, WFDC3, TMEM50B, SLC22A5,
PDE3B, SNORD45C, SHISA3, XIAP, SCCPDH, ELOVL6, PLXND1, RFLNB, SNORD42B, NRG3, LGR4, EML6, RBP1, JAKMIP2, ACSL5, SRBD1, CTNND2, LINGO2, SCARNA1, GEM, SEC24D, MYO10, TMEM71, HAPLN1, VMA12,
EGF, SNAI2, NBPF22P, KRTAP21-1, ACSS2, SNORD1A, SANBR, EPHA4, ACTBL2, TNC, SNORA64, SLC7A8, NIPAL4, ORM2, DDIT4, ADAT2, CLDN20, MREG, MPP4, PCDH7, SNORD36C, SNORD36B, SLC25A1, PROKR2, EFEMP1,
DPYSL3, ARHGDIB, IDH2, LENEP, QNG1, ROGDI, PLCD1, KCNQ5, ARHGAP18, IER3, VGF, IL13RA2, TLR6, WT1-AS, ST3GAL5, SESN2, SPRY2, HSP90AA6P, ATP9A, OR10G8, ABAT, PRICKLE2, EBI3, KLF12, ABCG2,
PLOD2, CCDC146, MKX, TMEM176A, CNN2, LOC442028, PLA2R1, SPANXN1, PI4K2A, CREBZF, PDCD1LG2, CRIM1, FBP1, TAF5L, CBX6, PGM2L1, PYGL, DPPA2, KCTD6, ST7L, KCNAB2, EGR1, BEST1, CSGALNACT2, SNORA24,
PTTG3P, FBXW10B, CA6, RPL27A, SNORD58A, MCAM, GUCY2F, KLF11, CCRL2, NOX4, PACC1, POLA1, ERO1A, GREB1, FBXO32, ZNF425, KCNIP4, TP53TG5, SLC6A15, FRMD4A, NFIX, HAUS6, DHRS4L2, SEL1L2, SLC25A21,
ZNF701, SLFN5, SNORA71C, ARL11, SOX5, MFAP2, SNORA4, ZBTB9, POGLUT2, PALLD, SNORD101, CCDC150, SDF2L1, LIN28B, HKDC1, PDZD4, RCAN3, PBX1, RAP2B, KREMEN1, ERAP1, SNORD15B, SERPINB5, CCDC88C, KITLG,
VSTM1, PSG9, SLC20A2, UCP2, POSTN, EPHB2, TPI1P2, MIR98, TMEM229B, PPP1R2P1, SLC29A4, MSX2, EPS8L2, PSMB10, SNORD12C, ZNF124, PPDPF, RSPH10B2, CTNS, DPP4, UBASH3B, CASP1, TCP11L1, LRRC20, RPL23P8,
TFAP4, PRKAG2, CAPN1, MAML2, FMN1, MOGAT1, ENC1, FBN1, SNORD22, FKBP14, SNORD59A, PPP1R15B, PRSS8, PRSS2, CUZD1, C6orf15, GPR45, HPCA, GABRA2, PNMA1, SIGLEC9, CCL19, MIR222, CLSTN3, SNORD104,
CSMD3, PDXK, IL2RA, FICD, BHLHE40, TEX12, ASF1B, TMEM38B, SIDT1, BBS2, ZDHHC9, KCNQ3, MYOF, RDH14, TAFA5, TSPAN2, FYB2, BZW1, NLGN1, LOC442132, FECH, STMN3, SNORD4B, CYP4F22, ARNT2,
ZNF396, UBXN8, HPDL, TBC1D2, RNF149, ERG28, PIGW, XYLT1, APLP1, KCNA7, DDIT3, MERTK, PCID2, ZNF674, DDX60L, OR10J5, OCEL1, MYC, RAET1E, TMT1B, PDLIM4, NT5DC1, SLC38A3, SNORA71A, S100A3,
HSPB8, TGFBR3, TMED6, KRT81, HK2, CD55, ADCY8, NRIP3, HSD17B6, DHRS7, BEND6, GPR119, LBH, OR2T8, TGFA, GCA, SUMF1, DCBLD1, PEBP1, TK1, BMP4, IL19, HLA-DQA1, GZMH, MRPL20,
SNORD49A, MMP16, PAPPA, ROCK1P1, GSR, SLC2A6, GLIPR2, PHYH, CERK, SNORA8, KCNH8, VGLL3, CCDC148, LAMB3, GLDC, SENP8, SNORA13, PRG2, CEMIP2, TRIM24, LUC7L3, TMEM33, NCEH1, SEPTIN3, NOP16,
MOXD1, DLG3, CNIH4, CCDC15, MYORG, PAMR1, BLVRA, OR52B6, HSPB1, MYOG, H2BC14, SCN4B, SNORA74A, EPHA5, KCNIP1, LTBP1, PDGFRL, ZNF726, QDPR, LYRM7, ARHGAP42, UGDH, DACT1, RMRP, LPAR5
